Azathioprine-20 mg/kg in Corn Oil-Rat-Spleen-0.25d
Rattus norvegicus, Enrichr library DrugMatrix

Set type: genes differentially expressed in rat or human cells and tissues after a compound
Resource: https://ntp.niehs.nih.gov/drugmatrix/

Up-regulated or higher (335):
Abcb10, Abcc1, Acta2, Actl6a, Adgre5, Ahcy, Aif1, Akap8, Akr1a1, Akt2, Alas2, Amy2-ps2, Anp32e, Anxa1, Apoe, Arap1, Arhgap45, Arhgdib, Arhgef18, Arl5c, Arpc1a, Atp13a1, Atp5f1a, Atp5mc2, Atp5mc3,
Atp6v0b, B3GNT1, Baz1a, Bcas2, Bloc1s2, Btf3, Btg2, C17h6orf62-ps1, C18h18orf32, C1qc, Cblb, Ccdc12, Cd37, Cd40, Cd53, Cdc42, Cdk11bl1, Cela1, Cenpt, Cfl1, Cggbp1, Chd3, Ciao2a, Cib1, Clic2,
Clic5, Clps, Cmc1, Cmpk1, Cnn2, Cnp, Cnppd1, Cnpy3, Coa5, Commd6, Copa, Cope, Cops4, Copz1, Coro1b, Cotl1, Cox7a2l, Cox7b, Cpa1, Cpb1, Crebbp, Csde1, Ctbp1, Ctcf, Ctss,
Cxcl10, Cxcl12, Dars1, Ddx39a, Dek, Dennd4b, Dennd5a, Dnase1l3, Dnpep, Dram2, Eef1b2, Eef1g, Eif2s1, Eif3g, ELA2, Eln, Entrep3, Erp29, Ets1, Ewsr1, Fam76a, Fbl, Fbln5, Fbxl5, Fcmr,
Fcna, Flna, Fmnl1, Fsaf1, Furin, Gda, Gnb1, Gstt3, Hadh, Hcfc1r1, Hck, Helz2, Hexa, Hikeshi, Hip1r, Hipk1, Hk1, Hnrnpa1, Hnrnpf, Hprt1, Hspa5, Hspa8, Hspe1, Htra1, Iah1,
Igfbp3, Il16, Il2rg, Ilk, Inpp5d, Isca1, Kat5, Kcna2, Pnp, Lamp1, Larp4b, Lat, Lbr, Lck, Lcp1, Ldha, Limd2, LOC100910973, LOC120101643, LOC641523, LOC685548, Lsm14a, Lsp1, Ly86, Lyz2,
Macroh2a1, Maf1, Mbtps1, Mfge8, Mgmt, Mgst1, Mpc1, Mpp1, Mrpl9, Mrps23, Myh9, Nap1l4, Ndufb10, Ndufb8, Cbfb, Nob1, Nop53, Npm1, Nsun2, Nubp1, Ostf1, Oxa1l, Pabir1, Pan3, Park7,
Pdcd6, Per1, Pgap6, Pgk1, Pgls, Pgm2l1, Pik3cd, Pitpnb, Pkn1, Pla2g1b, Plac8, Plcg1, Plec, Pmp22, Pop5, Ppie, Ppp1cb, Ppp1cc, Ppp1r18, Ppp3ca, Prc1, Prdx2, Prex1, Prkag1, Prkd2,
Prpf4b, Prph, Prps1, Psmb10, Psmb3, Psmb7, Psmb9, Psmd13, Psmd2, Ptgds, Ptp4a3, Ptpn18, Ptprc, Puf60, Pycard, Rab11a, Rab21, Rab24, Rab4b, Rack1, Ran, Rangrf, Rasa3, Rassf5, Rbbp7,
Rbm3, Rbm39, Rcn3, Rere, Rexo2, Rfx7, Rhoa, Rhog, Ripk3, Rnaset2, Rnf10, Rpl10, Rpl10a, Rpl12, Rpl13a, Rpl29, Rpl32, Rpl35a, Rpl39, Rpl6, Rps10, Rps15, Rps19, Rps5, Rps6,
Rpsa, Rraga, Rsad2, RT1-Da, RT1-DMb, S100a13, S100a16, S100a4, Samm50, Scmh1, Sdcbp, Sdf2l1, Sdhb, Selenof, Selenop, Selenow, Septin1, Septin9, Serf2, Serp1, Sf3b2, Sh2b2, Shisa5, Skap2, Slc6a18,
Slc7a12, Snn, Snx2, Sparc, Srsf11, Srsf3, Srsf5, St3gal5, Stat2, Stk10, Strn4, Sycn, Syk, Tagln, Tagln2, Tap1, Tbca, Tcp1, Timm13, Tk1, Tln1, Tmed2, Tmem14c, Tmem204, Tmem256,
Tmpo, Traf3ip3, Trak2, Trim28, Triobp, Trir, Tsc22d1, Tsc22d3, Tspan3, Tubb4b, Tubb5, Txn1, Txndc15, Txnip, Tyrobp, Ubqln1, Ugdh, Uhrf2, Unc93b1, Urod, Use1, Usp3, Usp5, Usp7, Vdac2,
Vim, Vps36, Wipf1, Ybx3, Yrdc, Ywhag, Ywhah, Zcchc7, Zfand6, Zfp36l2

Down-regulated or lower (265):
Abi1 Abtb2 Acaa2 Acd Acyp1 Adora3 Adra1b Akap4 Alad Alox15 Alpk3 Als2cl Ankrd13c Ap2m1 Araf Arf4 Arid2 Arl8b Asic3 Asxl1 Atp5mf Atp5po Atp6ap2 B3gnt7 Baat
Bach1 Banf1 C1qa C1qbp C9h2orf69 Ca2 Calm2 Capn15 Cbx5 Ccdc28a Ccl5 Ccl6 Ccna2 Ccng1 Cd74 Cdc45 Cdca8 Cdh1 Cdk1 Cdkn2c Ceacam9 Cenpe Chst10 Churc1 Cic
Cisd1 Ckap5 Clec4a3 Clk2 Cndp1 Copb2 Cr1l Ctla2a Ctsh Cxxc5 Cyb5a Dapk1 Dbndd2 Ddx24 Ddx6 Dhrs1 Dlgap5 Dnajc8 Dnajc9 Dohh Dpm2 Dusp2 Dusp7 Dut Dynll1
Echdc2 Eef1e1 Efnb3 Emc6 Exoc3l4 Faap24 Fam111a Fam117a Farsb Fcgrt Fech Fermt3 Foxa3 Foxm1 Foxn3 Fth1 Gabarap Gadd45a Galnt2 Gata1 Gatad2b Gdi2 Ggh Ghdc Gldc
Glod5 Gpha2 Grn Gsr Gsta2 Guk1 Gzma Haus4 HIST1H4B Hmga2 Hmgb2 Hmgn1 Hmox1 Hrg Hrk Ibsp Ikzf5 Incenp Inhbe Isca2 Jchain Jkamp Jun Katnbl1 Khk
Kif15 Kti12 Lage3 Lamtor2 Leng9 LOC120102456 LOC366772 Lrba Lypla2 Mag Marcks Mat2b Mbd3 Mdh2 Med1 Mgat3 Mgp Mki67 Mmp14 Mpst Mrps5 Mthfd2 Mtus1 Mybl2 Myo9a
Myo9b Ndel1 Ndufa5 Nfe2 Nipsnap3a Nlgn2 Nme2 Nptxr Nudt4 Or7a38e Orm1 P2rx2 Pacc1 Papss1 Pcbp1 Pck2 Pcmtd2 Pcna Pcyt1a Pecr Pip5k1c Pkd2 Pklr Pld2 Pola2
Polr2i Popdc2 Ppm1f Ppp4r3a Prpsap2 Psma1 Psma4 Psmd11 Psmg1 Ptpn7 Qki Rab8b Racgap1 Rad23b Rai14 RGD1561181 Rgr Rnasek Rnps1 Rpia Rpl23 Rps11 Rps17 Rps8 Rrm1
Rrp7a S100a9 Sars1 Scn4a Secisbp2l Septin5 Serbp1 Serpini2 Sert1 Sertad2 Setd1a Shmt2 Skic8 Slc25a21 Slc40a1 Slc4a1 Slpi Smad5 Snrpel1 Sod1 Spic Spon2 Src Srgn Ssr2
Stmn1 Stmp1 Stradb Stt3b Swi5 Tacr1 Tardbp Tceal8 Tcp11l2 Tfrc Tgfbr1 Tjap1 Tln2 Tmcc2 Tmed7 Tmem176a Tnf Top1 Tpm4 Tpsb2 Tpt1 Trappc1 Trnt1 Tsc22d4 Tuba1b
Ube2r2 Ubl3 Ucp2 Uqcrh Usp14 Usp18 Usp2 Usp33 Vamp2 Vamp4 Vegfa Vipr1 Vps51 Wbp2 Xpo7
